BRD-K56584508
Homo sapiens, Harmonizome dataset LINCS L1000 CMAP Chemical Perturbation Consensus Signatures

Set type: small molecule perturbation
Association: gene-small molecule associations by differential expression of gene following small molecule perturbation
Measurement: gene expression by L1000 assay

Increased expression (1):
- SNAP25 (synaptosome associated protein 25)

Decreased expression (4):
DNM1L, TUBB6, SLC1A6, MAMLD1
